Organism: Homo sapiens
Source: Harmonizome dataset Tahoe Therapeutics Tahoe 100M Perturbation Atlas
Set type: drug perturbation
Association: gene-drug perturbation associations by differential expression of gene following drug perturbation
Measurement: gene expression by RNA-seq

Increased expression (100):
VEGFA, PTMA, AKAP12, MYH9, HSP90AB1, FAM13A, TNIP1, NAMPT, APOL1, MAP4K4, TMSB4X, GPRC5A, FUT8, MAML2, ANKRD11, RBPJ, ITGB1, HNRNPU, APLP2, WSB1, HSP90AA1, TOP2A, SMAD3, NPM1, ERO1A,
BHLHE40, CP, CCNY, CTNNA1, NUP58, HIF1A, CALR, DDIT4, HUWE1, TGM2, ARHGAP26, PKM, SPATS2L, UBC, FOSL1, ADAM9, ENO1, INSIG2, HELZ, MATR3, GRB10, HDGF, ZMYND8, BIRC3, MCL1,
MACF1, CTNND1, SRRM2, MYL6, TPM3, ASPH, SPTBN1, RPL3, MKI67, TNFAIP2, FLNB, ACTR3, CASC3, PDIA6, ZFP36L1, KRT18, USP3, AHNAK, PGK1, ARRDC3, PPP1R15A, HSPA8, FNDC3B, LPP, ITGA6,
GBE1, PPP2R2A, ZMIZ1, ATP13A3, KTN1, UBA6, EEF1A1, FGD6, PLAT, HPCAL1, PTPN14, NUCKS1, RAD23B, PCBP2, BNIP3L, HNRNPH1, HERC3, AFAP1, SMG7, DYRK1A, ELL2, OGA, FXR1, EZR, PROSER2

Decreased expression (100):
- GAPDH (glyceraldehyde-3-phosphate dehydrogenase)
- CD55 (CD55 molecule (Cromer blood group))
- LOC112694756 (uncharaterized LOC112694756)
- ACTG1 (actin gamma 1)
- TMSB10 (thymosin beta 10)
- EIF1 (eukaryotic translation initiation factor 1)
- RPL35A (ribosomal protein L35a)
- RAB7A (RAB7A, member RAS oncogene family)
- ARHGAP5 (Rho GTPase activating protein 5)
- ABL2 (ABL proto-oncogene 2, non-receptor tyrosine kinase)
- MYO1E (myosin IE)
- HSPA5 (heat shock protein family A (Hsp70) member 5)
- SPAG9 (sperm associated antigen 9)
- MT1X (metallothionein 1X)
- MT2A (metallothionein 2A)
- ARIH1 (ariadne RBR E3 ubiquitin protein ligase 1)
- HLA-B (major histocompatibility complex, class I, B)
- HMGA1 (high mobility group AT-hook 1)
- UGDH (UDP-glucose 6-dehydrogenase)
- BLZF1 (basic leucine zipper nuclear factor 1)
- AFF4 (ALF transcription elongation factor 4)
- ZSWIM6 (zinc finger SWIM-type containing 6)
- FTH1 (ferritin heavy chain 1)
- TTC3 (tetratricopeptide repeat domain 3)
- TJP1 (tight junction protein 1)
- GOLGB1 (golgin B1)
- CD2AP (CD2 associated protein)
- BICC1 (BicC family RNA binding protein 1)
- AKAP9 (A-kinase anchoring protein 9)
- LMO7 (LIM domain 7)
- RPLP1 (ribosomal protein lateral stalk subunit P1)
- SEC31A (SEC31 homolog A, COPII component)
- ANKHD1 (ankyrin repeat and KH domain containing 1)
- RTN4 (reticulon 4)
- GNAS (GNAS complex locus)
- MAP4K3 (mitogen-activated protein kinase kinase kinase kinase 3)
- VMP1 (vacuole membrane protein 1)
- KRT19 (keratin 19)
- NABP1 (nucleic acid binding protein 1)
- MORF4L2 (mortality factor 4 like 2)
- SP100 (SP100 nuclear body protein)
- KLF6 (KLF transcription factor 6)
- FTL (ferritin light chain)
- PHF3 (PHD finger protein 3)
- ALDH1A3 (aldehyde dehydrogenase 1 family member A3)
- NDRG1 (N-myc downstream regulated 1)
- RPL34 (ribosomal protein L34)
- SGMS2 (sphingomyelin synthase 2)
- RABGEF1 (RAB guanine nucleotide exchange factor 1)
- UBE2H (ubiquitin conjugating enzyme E2 H)
- ITGA2 (integrin subunit alpha 2)
- ALCAM (activated leukocyte cell adhesion molecule)
- SLC38A1 (solute carrier family 38 member 1)
- FNIP1 (folliculin interacting protein 1)
- NPEPPS (aminopeptidase puromycin sensitive)
- EMP1 (epithelial membrane protein 1)
- MAP1LC3B (microtubule associated protein 1 light chain 3 beta)
- GFPT1 (glutamine--fructose-6-phosphate transaminase 1)
- SYNRG (synergin gamma)
- RAB1A (RAB1A, member RAS oncogene family)
- RB1CC1 (RB1 inducible coiled-coil 1)
- FHIP1A (FHF complex subunit HOOK interacting protein 1A)
- ERBIN (erbb2 interacting protein)
- COPB2 (coat protein complex I subunit beta 2)
- LOC102724023 (glutamine amidotransferase class 1 domain containing 3B)
- SQSTM1 (sequestosome 1)
- GCC2 (GRIP and coiled-coil domain containing 2)
- EGR1 (early growth response 1)
- RBM47 (RNA binding motif protein 47)
- PATJ (PATJ crumbs cell polarity complex component)
- RPL19 (ribosomal protein L19)
- FBXO11 (F-box protein 11)
- SMURF2 (SMAD specific E3 ubiquitin protein ligase 2)
- MUC4 (mucin 4, cell surface associated)
- LASP1 (LIM and SH3 protein 1)
- MON2 (MON2 regulator of endosome-to-Golgi trafficking)
- ARF1 (ARF GTPase 1)
- POLR2A (RNA polymerase II subunit A)
- CLTC (clathrin heavy chain)
- HLA-C (major histocompatibility complex, class I, C)
- RPS24 (ribosomal protein S24)
- CXCL8 (C-X-C motif chemokine ligand 8)
- CPEB4 (cytoplasmic polyadenylation element binding protein 4)
- ERN1 (endoplasmic reticulum to nucleus signaling 1)
- MACC1 (MET transcriptional regulator MACC1)
- NIPBL (NIPBL cohesin loading factor)
- FAM3C (FAM3 metabolism regulating signaling molecule C)
- CDK12 (cyclin dependent kinase 12)
- TACSTD2 (tumor associated calcium signal transducer 2)
- RAP2B (RAP2B, member of RAS oncogene family)
- TNFRSF21 (TNF receptor superfamily member 21)
- FBXL20 (F-box and leucine rich repeat protein 20)
- HERC4 (HECT and RLD domain containing E3 ubiquitin protein ligase 4)
- ATP1B1 (ATPase Na+/K+ transporting subunit beta 1)
- ARL6IP1 (ARL6 interacting reticulophagy regulator 1)
- RRBP1 (ribosome binding protein 1)
- HDLBP (high density lipoprotein binding protein)
- ANXA2 (annexin A2)
- ANKRD17 (ankyrin repeat domain 17)
- SLC12A6 (solute carrier family 12 member 6)

Gene list: Rimonabant (Hydrochloride)_CFPAC-1
Rimonabant (Hydrochloride) perturbation in CFPAC-1 cell line (Tahoe Therapeutics)
